Organism: Homo sapiens
Source: Enrichr library Gene Perturbations from GEO
Set type: genes differentially expressed after knockdown, knockout, mutation or overexpression of the named gene
Resource: http://www.ncbi.nlm.nih.gov/geo/

Up-regulated or higher (331):
ACAT2, ACLY, ADD3, ADI1, ADSL, AFG3L2, AHSA1, ALDH18A1, ALDH9A1, ALG6, AMZ2, ANAPC5, ANP32A, APEX1, APRT, ATP5F1C, ATP5MC1, ATP5MC2, ATP5MC3, ATP5ME, ATP5MJ, ATP5PB, ATP5PD, ATP5PF, BOLA2,
BOLA3, BZW2, C1QBP, CA2, CACYBP, CBX3, CCNG1, CCT2, CCT3, CCT5, CCT6A, CDC123, CENPW, CHCHD1, CHCHD10, CIAO2A, CISD1, CKB, CKS2, CNPY2, COPS3, COX5A, CS, CSDE1, CSE1L,
CTPS1, CUEDC2, CYCS, CYFIP1, CYP4X1, CYP51A1, DANCR, DCXR, DDX1, DDX21, DEGS1, DGUOK, DHCR24, DHFR, DKC1, DMAC1, DNAJA1, DNPH1, DPM1, DYNC1I2, DYNLL1, EBNA1BP2, EBPL, ECHS1, ECI2,
EIF1AX, EIF2S3, EIF3CL, EIF3E, EIF3J, EIF3K, EIF3M, EIF4A3, EMB, ENO1, ERH, FAM216A, FAU, FBL, FDFT1, FDPS, FIS1, FMC1, FMR1, GATD3, GCSHP5, GDI2, GET1, GGCT, GLA,
GRHPR, GSTO1, GTF2IP1, H4C3, HACD3, HADHB, HDDC2, HEY1, HMMR, HNRNPA1P10, HNRNPA2B1, HNRNPA3, HNRNPDL, HPRT1, HSP90AA1, HSP90AB1, HSPA8, HSPD1, HSPE1, IARS1, IARS2, ID2, IMP3, INTS13, IRF2BPL,
ISOC1, JPT1, JTB, KIF11, KLHDC2, KTN1, LAP3, LBR, LDHA, LGALS3BP, LOC728825, LOC729680, LRATD2, LRRC47, LSM7, LTA4H, LYPLA1, MARCKS, MDH2, METTL5, MGST1, MICOS13, MICU2, MIF, MPLKIP,
MRPL15, MRPL20, MRPL23, MRPL3, MRPL32, MRPL36, MRPS23, MSMO1, MT-CO2, MTHFD1, MYC, MYOM2, NAA38, NDRG1, NDUFA13, NDUFA3, NDUFA8, NDUFB10, NDUFB8, NDUFB9, NDUFC2, NDUFS2, NDUFS5, NDUFS6, NEFL,
NFU1, NHP2, NIF3L1, NIPSNAP2, NIPSNAP3A, NME1, NME4, NOL11, NOL7, NOLC1, NONO, NOP58, NPM1, NPM3, NPTN, NSDHL, NT5C3B, NTPCR, NUCLEOLIN, NUDT19, NUP107, NUP85, OAT, ODC1, ORC3,
PA2G4, PARP1, PCBD1, PDHA1, PDHB, PEBP1, PEG10, PFAS, PFN2, PGRMC1, PHB1, PHB2, PITPNB, PLS3, PMPCA, POLE3, POLR2E, PPA1, PPIF, PPP1CC, PRC1, PRDX1, PRDX6, PRELID1, PRMT5,
PRPF8, PRPS2, PSIP1, PSMA4, PSMA6, PSMB1, PSMB4, PSMB5, PSMG1, PTDSS1, PTGES3, PTMA, PTMAP5, PTP4A1, PTP4A2, PTRHD1, PTTG1IP, RAD51AP1, RARS1, RBM3, RCC2, RFK, RPL11, RPL13A, RPL23,
RPL26, RPL34, RPL5, RPL6, RPS14P3, RPS25, RPS29, RTL8C, RUVBL1, RUVBL2, SDCBP, SEC31B, SEH1L, SELENOF, SEPTIN2, SF3B5, SLIRP, SNHG16, SNRNP25, SNRPD1, SNRPD2, SNRPD3, SNUPN, SOD1, SQLE,
SRI, SRP9, SRSF1, SRSF2, SRSF3, SRSF7, SSBP1, STARD7, STRA13, STRADB, STUB1, SUB1, SUMO2, SUMO4, TBCA, TBCB, TCP1, TIMCC, TIMM13, TIMM8B, TM2D3, TMBIM4, TMEM14B, TMEM230, TMEM258,
TMEM97, TOMM20, TOMM5, TOMM6, TRAP1, TRIP13, TSPAN13, TSPO, TSPYL1, TUBA1A, TUBB2B, UBA2, UBE2N, UBE2Q2, UHRF1, UQCR10, UQCRQ, VDAC1, VDAC3, VPS26A, VRK1, WDR12, XPOT, YBX3, YWHAB,
YWHAE, YWHAG, YWHAQ, ZIC2, ZNG1A, ZWINT

Down-regulated or lower (269):
AARS1, ACADVL, ACTMAP, ADAMTS1, AMD1, ANXA1, ANXA2, AP2S1, APOBEC3B, ARF4, ARL3, ARL6IP1, ARPC3, ASNS, ATF3, ATF4, ATP5F1B, ATP5MK, ATP6AP1, ATP6V0B, B2M, BEX2, BEX3, BLVRB, BRD2,
BTG1, BTG3, BZW1, C12orf57, C14orf119, C19orf53, CAP1, CBX1, CCNI, CD55, CD63, CDK16, CDKN1A, CEBPB, CEBPG, CFL1, CHCHD2, CKMT1A, CLK3, CLU, CNRIP1, COX6B1, COX6C, COX7A2, CPE,
CSNK2B, CTH, CTNNAL1, CYSTM1, DBNDD2, DCAF6, DDIT3, DDIT4, DDX39B, DLGAP5, DNAJC1, DONSON, DUSP1, DYNLT3, EEF1A2, EEF1B2, EEF2, EID2, EIF1, EIF1B, EIF2B2, EIF2S2, EIF3D, EIF4EBP1, ERP29,
EZH2, FAM50A, FOXM1, FTH1, FTH1P5, FTL, FUCA2, FXYD5, GABARAP, GADD45A, GAPDH, GARS1, GAS5, GCH1, GDI1, GEM, GFPT1, GHITM, GLO1, GNAS, GNG5, GOT1, GPX4, H1-0, H1-10,
H1-2, H2AC18, H2AZ1, H2BC12, H2BC12L, H2BC6, H2BC7, HERPUD1, HLA-A, HLA-B, HLA-C, HMOX1, HSBP1, HSPA13, HSPA5, HSPB1, HSPB8, HUWE1, IFRD1, IFT20, ITGAV, JUND, KIF5B, KLHL15, KRT10,
LARP6, LGALS1, LONP1, LSM1, MAD2L2, MAGED1, MANF, MAP1LC3B, MEA1, MELK, MKI67, MLLT11, MMADHC, MORF4, MORF4L1, MRFAP1, MRPL53, MRPS24, MRPS6, MT-ATP6, MT-ND2, MT-ND3, MT-ND4, MT-ND6, MTCH1,
MTHFD2, MYBL2, MYL12A, MYL12B, NBPF14, NBPF15, NBPF9, NDUFA1, NFIL3, NPC2, NSRP1, NUSAP1, OST4, OTUD1, P4HB, PCBP1, PDLIM1, PEA15, PFN1, PHGDH, PLD3, PMAIP1, PPIB, PPP1R15B, PRDX5,
PSAP, PSAT1, PTEN, PTTG1, PYGL, QPCT, RAB13, RAB5A, RAB5IF, RAB9A, RBBP8, RFC4, RGPD5, RHOU, RPA3, RPL10A, RPL12, RPL13, RPL17, RPL19, RPL23A, RPL27, RPL3, RPL32, RPL36A,
RPL41, RPL9, RPLP0, RPLP0P6, RPLP1, RPS17, RPS18, RPS19, RPS2, RPS20, RPS23, RPS27, RPS5, RPSA, RRM2, RUSC1, S100A10, SARS1, SAT1, SEC13, SEC61G, SELENOK, SELENOW, SEM1, SHMT2,
SLC25A5, SLC38A2, SNHG1, SNHG15, SNHG6, SNRPA, SNRPB, SNRPG, SPPL2A, SRP14, SRSF11, SSR4, SWI5, TAF7, TAGLN2, TCEAL3, TIMP1, TMBIM6, TMEM106C, TMEM14A, TMEM59, TMSB10, TNFRSF12A, TOP2A, TPRKB,
TPT1, TUBA1B, TUBB, TUBB6, TYMS, UBC, UBE2A, UBE2S, UBE2T, UCHL1, UCK2, UQCRB, USP1, USP11, VIM, YPEL5, ZFAS1, ZNF227, ZNF503

Gene set: TRPM7 overexpression human GSE23102 sample 2036
Study: GSE23102
